Organism: Homo sapiens
Source: Enrichr library LINCS L1000 Chem Pert
Set type: genes differentially expressed after treatment with a drug or compound
Resource: https://clue.io/

Up-regulated or higher (47):
GMNN, EP400, PCNA, TDRD3, NR4A3, HUS1, IDH2, ITCH, RADX, BATF, DSG2, LMF2, EP300, AGFG2, CA12, GNB5, CUL4B, NOTCH1, CLPX, ARHGAP28, EIF3A, CACYBP, CRYGB, CRISP3, FERMT2,
OR10J1, CBLL1, CEP72, ATP1B1, NAXD, CBFA2T2, FN1, DTL, CRYGC, MSH6, TBC1D1, JMJD7, ADRA1A, CRK, CYP2E1, LILRB3, CDK2, CHRDL1, DLGAP4, DNAJC9, GNG5, RPL39L

Down-regulated or lower (35):
- ARHGAP15 (Rho GTPase activating protein 15)
- ARL4C (ARF like GTPase 4C)
- SLC3A2 (solute carrier family 3 member 2)
- RFX1 (regulatory factor X1)
- XBP1 (X-box binding protein 1)
- ACRV1 (acrosomal vesicle protein 1)
- SEC61A2 (SEC61 translocon subunit alpha 2)
- SLC30A10 (solute carrier family 30 member 10)
- DRAM1 (DNA damage regulated autophagy modulator 1)
- ATP6V0C (ATPase H+ transporting V0 subunit c)
- CD7 (CD7 molecule)
- KNL1 (kinetochore scaffold 1)
- PPP1R14B (protein phosphatase 1 regulatory inhibitor subunit 14B)
- EPB41L1 (erythrocyte membrane protein band 4.1 like 1)
- MTHFD2 (methylenetetrahydrofolate dehydrogenase (NADP+ dependent) 2, methenyltetrahydrofolate cyclohydrolase)
- AASS (aminoadipate-semialdehyde synthase)
- EVA1B (eva-1 homolog B)
- MVB12B (multivesicular body subunit 12B)
- EPHB3 (EPH receptor B3)
- AGL (amylo-alpha-1,6-glucosidase and 4-alpha-glucanotransferase)
- CASP1 (caspase 1)
- CCDC186 (coiled-coil domain containing 186)
- FLJ42627 (uncharacterized LOC645644)
- GPR31 (G protein-coupled receptor 31)
- STMN1 (stathmin 1)
- POU3F2 (POU class 3 homeobox 2)
- CENPS (centromere protein S)
- REX1BD (required for excision 1-B domain containing)
- SLC38A7 (solute carrier family 38 member 7)
- ATP2B2 (ATPase plasma membrane Ca2+ transporting 2)
- COCH (cochlin)
- KCTD5 (potassium channel tetramerization domain containing 5)
- DHRS12 (dehydrogenase/reductase 12)
- PTPN21 (protein tyrosine phosphatase non-receptor type 21)
- SFN (stratifin)

Set: CPC003 HA1E 24H-r-96544 hydrochloride-10.0
